Organism: Homo sapiens
Source: Harmonizome dataset CM4AI KOLF21J CRISPRi Gene Perturbation Atlas
Set type: gene perturbation
Association: gene-gene perturbation associations by differential expression of gene A following perturbation of gene B
Measurement: gene expression by RNA-seq

Increased expression (231):
PCDHA7, ZSCAN5B, MS4A4E, SLC26A9, IZUMO3, SERPINA11, EGFL6, TEX13B, GLUD2, FOXA1, AKR7L, CHRND, PRB1, USH1G, PLVAP, RNF17, CD274, CLEC12A, PARP3, CARD16, SLC5A9, SLC35G5, ADGRG4, CASP4, KIF2B,
S100A1, ATOH1, PTGS2, SP6, LVRN, SPAG6, TLDC2, EMCN, ANKK1, SLC28A3, CXorf65, PERM1, MUC5B, SULT1A4, ASPA, OR52E8, THRSP, TRPV6, ABCG5, KRTAP12-3, LOC124901449, CD300LF, GPR35, ASB11, OR9G4,
SRGN, FMO1, PKD2L1, C20orf202, MIOX, LTB4R2, GBP3, SCPPPQ1, CIMIP2A, WASH8P, CPNE8-AS1, MDFIC2, H3C3, NFILZ, VXN, BNIP5, CFC1, IMPG1, TBX10, RNF113B, GZMM, TLR8, IL5, HAPLN2, OR2A14,
UROC1, CKM, CCR6, TBX5, KCNT1, ZNF705D, ABCA9, OSTN, CCDC42, LTB, SAMD12, SBSN, S100B, CCR8, EDAR, SCIN, STAB1, EMP1, CARD6, ABCC11, VWA3B, DAND5, HHIPL2, PATE1, FGF10,
LYL1, ITPKA, CD80, PRAP1, IL13, TMPRSS15, SDSL, CAMK2B, SLC11A1, TFAP2A, GAL3ST2, MR1, GBA3, PLA2G4D, DNAH12, KLHL6, TSPAN32, HHATL, FOSB, PRSS55, PRSS54, CXCR5, FAM177B, TBC1D26, AMDHD1,
TEKT5, PPP1R14D, CHRDL2, LAMB4, NUDT21, GBX1, LPO, CXorf58, NPY2R, LOXL4, GOLGA8R, ZNF774, LRRC24, NEUROD4, LRRC26, PITX1, PI16, KCNA7, PC, PLA1A, UNCX, PF4V1, TTC16, PTPN20, ITGB3,
SIGLEC16, PODN, MMP10, TSPYL6, PRSS38, MOBP, LHX2, TCP11L2, GSG1, SLC44A4, IL19, SNAI2, STAC2, ZFYVE1, PAK2, TRMT9B, HP1BP3, FBXW10, CPHXL, TMEM225B, FOXO3, RPP38, FAM86B1, DDX18, HEATR9,
TBXA2R, P4HA3, MED9, BCDIN3D, SLC35A2, COL26A1, MTAP, SGIP1, PHACTR2, CHRAC1, RAD17, CCDC124, INAVA, UQCRFS1, ZNF43, YY2, PTGER3, GPR20, MYOZ1, TMEM150A, MED27, VCF2, MVB12B, USH1C, GRM7,
PRKAR2B, RABL3, FADS2, BCAR1, CCDC127, DAPK3, HECTD3, DAGLB, TBCD, CAPG, POU2AF3, HNRNPC, TMEM143, VPS33B, FBXW7, ACSM3, ACSF2, STON2, DPYSL4, POLR2I, CMC2, MYRF, STK38L, PHOSPHO2, KIF1B,
OGA, RGL4, TYW1, FAF2, RDH11, ATM

Decreased expression (131):
- FAM186A (family with sequence similarity 186 member A)
- COL9A2 (collagen type IX alpha 2 chain)
- TAMALIN (trafficking regulator and scaffold protein tamalin)
- FGF4 (fibroblast growth factor 4)
- ZFP36 (ZFP36 zinc finger CCCH-type)
- NRROS (negative regulator of reactive oxygen species)
- RANBP3L (RAN binding protein 3 like)
- HHEX (hematopoietically expressed homeobox)
- FAM3D (FAM3 metabolism regulating signaling molecule D)
- TBX22 (T-box transcription factor 22)
- SLC22A16 (solute carrier family 22 member 16)
- ABCC9 (ATP binding cassette subfamily C member 9)
- SLC26A4 (solute carrier family 26 member 4)
- HPCAL4 (hippocalcin like 4)
- TEX38 (testis expressed 38)
- HIGD1C (HIG1 hypoxia inducible domain family member 1C)
- KLLN (killin, p53 regulated DNA replication inhibitor)
- PTGDR (prostaglandin D2 receptor)
- TSKS (testis specific serine kinase substrate)
- SLC12A3 (solute carrier family 12 member 3)
- UFSP1 (UFM1 specific peptidase 1)
- PLPP4 (phospholipid phosphatase 4)
- IDI2 (isopentenyl-diphosphate delta isomerase 2)
- EFCC1 (EF-hand and coiled-coil domain containing 1)
- HROB (homologous recombination factor with OB-fold)
- C20orf204 (chromosome 20 open reading frame 204)
- GOLGA8K (golgin A8 family member K)
- SIDT1 (SID1 transmembrane family member 1)
- FMO3 (flavin containing dimethylaniline monoxygenase 3)
- CTXN2 (cortexin 2)
- SOAT1 (sterol O-acyltransferase 1)
- ZFP92 (ZFP92 zinc finger protein)
- PRR4 (proline rich 4)
- ARMC12 (armadillo repeat containing 12)
- DRC5 (dynein regulatory complex subunit 5)
- NCKAP1 (NCK associated protein 1)
- SCIMP (SLP adaptor and CSK interacting membrane protein)
- UPP2 (uridine phosphorylase 2)
- ASPG (asparaginase)
- CDK8 (cyclin dependent kinase 8)
- SLC30A9 (solute carrier family 30 member 9)
- GLIPR1L1 (GLIPR1 like 1)
- CLIC1 (CLIC family member 1)
- MRPL15 (mitochondrial ribosomal protein L15)
- RFC3 (replication factor C subunit 3)
- EPHA8 (EPH receptor A8)
- TMEFF2 (transmembrane protein with EGF like and two follistatin like domains 2)
- FADS3 (fatty acid desaturase 3)
- SLC39A8 (solute carrier family 39 member 8)
- MRPS16 (mitochondrial ribosomal protein S16)
- NES (nestin)
- SCAMP2 (secretory carrier membrane protein 2)
- MAK16 (MAK16 homolog)
- TASP1 (taspase 1)
- NIBAN1 (niban apoptosis regulator 1)
- CCDC74A (coiled-coil domain containing 74A)
- GPAT3 (glycerol-3-phosphate acyltransferase 3)
- LGR5 (leucine rich repeat containing G protein-coupled receptor 5)
- SNAP91 (synaptosome associated protein 91)
- P2RX7 (purinergic receptor P2X 7)
- ZNF83 (zinc finger protein 83)
- CFAP119 (cilia and flagella associated protein 119)
- SRSF5 (serine and arginine rich splicing factor 5)
- EPG5 (ectopic P-granules 5 autophagy tethering factor)
- KMT5C (lysine methyltransferase 5C)
- TAX1BP3 (Tax1 binding protein 3)
- TSPAN18 (tetraspanin 18)
- SIAH1 (siah E3 ubiquitin protein ligase 1)
- GPR171 (G protein-coupled receptor 171)
- SNAP25 (synaptosome associated protein 25)
- HRAS (HRas proto-oncogene, GTPase)
- ARL13B (ARF like GTPase 13B)
- CREB5 (cAMP responsive element binding protein 5)
- RAB29 (RAB29, member RAS oncogene family)
- BAZ2B (bromodomain adjacent to zinc finger domain 2B)
- ENTREP2 (endosomal transmembrane epsin interactor 2)
- GSTO1 (glutathione S-transferase omega 1)
- LXN (latexin)
- AK7 (adenylate kinase 7)
- SPDYE10 (speedy/RINGO cell cycle regulator family member E10)
- SLC25A35 (solute carrier family 25 member 35)
- DDX20 (DEAD-box helicase 20)
- CCDC62 (coiled-coil domain containing 62)
- TSPYL1 (TSPY like 1)
- H2BC10 (H2B clustered histone 10)
- H4C1 (H4 clustered histone 1)
- GPX2 (glutathione peroxidase 2)
- CFAP90 (cilia and flagella associated protein 90)
- GJD3 (gap junction protein delta 3)
- LOC124906010 (uncharacterized LOC124906010)
- TMEM126B (transmembrane protein 126B)
- RBM34 (RNA binding motif protein 34)
- SHC2 (SHC adaptor protein 2)
- VPS52 (VPS52 subunit of GARP complex)
- YIPF6 (Yip1 domain family member 6)
- MOCS1 (molybdenum cofactor synthesis 1)
- PTGR3 (prostaglandin reductase 3)
- PARP1 (poly(ADP-ribose) polymerase 1)
- SMAP1 (small ArfGAP 1)
- NSMCE1 (NSE1 component of SMC5/6 complex)
- RELB (RELB proto-oncogene, NF-kB subunit)
- UFC1 (ubiquitin-fold modifier conjugating enzyme 1)
- CWC27 (CWC27 spliceosome associated cyclophilin)
- CXCL6 (C-X-C motif chemokine ligand 6)
- CLK4 (CDC like kinase 4)
- YIF1B (Yip1 interacting factor homolog B, membrane trafficking protein)
- TIMM9 (translocase of inner mitochondrial membrane 9)
- FRAT1 (FRAT regulator of Wnt signaling pathway 1)
- BIK (BCL2 interacting killer)
- HTR2C (5-hydroxytryptamine receptor 2C)
- HNRNPD (heterogeneous nuclear ribonucleoprotein D)
- CDKN2D (cyclin dependent kinase inhibitor 2D)
- SHLD2 (shieldin complex subunit 2)
- WTIP (WT1 interacting protein)
- TIMM10B (translocase of inner mitochondrial membrane 10B)
- PARP12 (poly(ADP-ribose) polymerase family member 12)
- CPT1B (carnitine palmitoyltransferase 1B)
- CGN (cingulin)
- CIAO2B (cytosolic iron-sulfur assembly component 2B)
- C6orf89 (chromosome 6 open reading frame 89)
- PNPLA4 (patatin like domain 4, phospholipase and triacylglycerol lipase)
- SLC8A1 (solute carrier family 8 member A1)
- HNRNPU (heterogeneous nuclear ribonucleoprotein U)
- LDAH (lipid droplet associated hydrolase)
- CCDC183 (coiled-coil domain containing 183)
- DCDC2B (doublecortin domain containing 2B)
- KIAA1143 (KIAA1143)
- IGFBP7 (insulin like growth factor binding protein 7)
- PARVG (parvin gamma)
- GPRASP1 (G protein-coupled receptor associated sorting protein 1)
- NDNF (neuron derived neurotrophic factor)

Set: MMP24
matrix metallopeptidase 24 (membrane-inserted). Proteins of the matrix metalloproteinase (MMP) family are involved in the breakdown of extracellular matrix in normal physiological processes, such as embryonic development, reproduction, and tissue remodeling, as well as in disease processes, such as arthritis and metastasis. Most MMP's are secreted as inactive proproteins which are activated when cleaved by extracellular proteinases. However, the protein encoded by this gene is a member of the membrane-type MMP (MT-MMP) subfamily; each member of this subfamily contains a potential transmembrane domain suggesting that these proteins are expressed at the cell surface rather than secreted. This protein activates MMP2 by cleavage. The gene has previously been referred to as MMP25 but has been renamed MMP24. [provided by RefSeq, Jul 2008] (NCBI Entrez Gene Database, 10893)
